Organism: Homo sapiens
Source: Harmonizome dataset Tahoe Therapeutics Tahoe 100M Perturbation Atlas
Set type: drug perturbation
Association: gene-drug perturbation associations by differential expression of gene following drug perturbation
Measurement: gene expression by RNA-seq

Increased expression (100):
- AKAP12 (A-kinase anchoring protein 12)
- KCNMA1 (potassium calcium-activated channel subfamily M alpha 1)
- TRIO (trio Rho guanine nucleotide exchange factor)
- FNDC3B (fibronectin type III domain containing 3B)
- DST (dystonin)
- MACF1 (microtubule actin crosslinking factor 1)
- PTK2 (protein tyrosine kinase 2)
- AHNAK (AHNAK nucleoprotein)
- HNRNPA2B1 (heterogeneous nuclear ribonucleoprotein A2/B1)
- HSP90AB1 (heat shock protein 90 alpha family class B member 1)
- SMAD3 (SMAD family member 3)
- SEPTIN9 (septin 9)
- SUPT5H (SPT5 homolog, DSIF elongation factor subunit)
- UACA (uveal autoantigen with coiled-coil domains and ankyrin repeats)
- PITPNC1 (phosphatidylinositol transfer protein cytoplasmic 1)
- ANKRD11 (ankyrin repeat domain 11)
- MYH9 (myosin heavy chain 9)
- AFAP1 (actin filament associated protein 1)
- RERE (arginine-glutamic acid dipeptide repeats)
- MYOF (myoferlin)
- ASAP2 (ArfGAP with SH3 domain, ankyrin repeat and PH domain 2)
- CENPF (centromere protein F)
- HSP90AA1 (heat shock protein 90 alpha family class A member 1)
- FMNL2 (formin like 2)
- PRKDC (protein kinase, DNA-activated, catalytic subunit)
- PRELID2 (PRELI domain containing 2)
- NAV2 (neuron navigator 2)
- KCNQ5 (potassium voltage-gated channel subfamily Q member 5)
- ASPH (aspartate beta-hydroxylase)
- SBF2 (SET binding factor 2)
- APLP2 (amyloid beta precursor like protein 2)
- NPM1 (nucleophosmin 1)
- PLOD2 (procollagen-lysine,2-oxoglutarate 5-dioxygenase 2)
- IMMP2L (inner mitochondrial membrane peptidase subunit 2)
- SLC35F3 (solute carrier family 35 member F3)
- SDK1 (sidekick cell adhesion molecule 1)
- ASAP1 (ArfGAP with SH3 domain, ankyrin repeat and PH domain 1)
- UTRN (utrophin)
- EIF3A (eukaryotic translation initiation factor 3 subunit A)
- AGAP1 (ArfGAP with GTPase domain, ankyrin repeat and PH domain 1)
- SMYD3 (SET and MYND domain containing 3)
- LPP (LIM domain containing preferred translocation partner in lipoma)
- EFNA5 (ephrin A5)
- RAD51B (RAD51 paralog B)
- WNK1 (WNK lysine deficient protein kinase 1)
- YAP1 (Yes1 associated transcriptional regulator)
- ITPR2 (inositol 1,4,5-trisphosphate receptor type 2)
- ARID1B (AT-rich interaction domain 1B)
- CANX (calnexin)
- TXNRD1 (thioredoxin reductase 1)
- EEF1A1 (eukaryotic translation elongation factor 1 alpha 1)
- PDE3B (phosphodiesterase 3B)
- ITGA2 (integrin subunit alpha 2)
- THSD4 (thrombospondin type 1 domain containing 4)
- MED13L (mediator complex subunit 13L)
- NHSL1 (NHS like 1)
- CDK6 (cyclin dependent kinase 6)
- AKAP13 (A-kinase anchoring protein 13)
- EXOC4 (exocyst complex component 4)
- DNAJC5 (DnaJ heat shock protein family (Hsp40) member C5)
- HSPA8 (heat shock protein family A (Hsp70) member 8)
- EIF4G2 (eukaryotic translation initiation factor 4 gamma 2)
- PTPN14 (protein tyrosine phosphatase non-receptor type 14)
- SPTBN1 (spectrin beta, non-erythrocytic 1)
- FAF1 (Fas associated factor 1)
- SMG1 (SMG1 nonsense mediated mRNA decay associated PI3K related kinase)
- ZNF638 (zinc finger protein 638)
- SPATS2L (spermatogenesis associated serine rich 2 like)
- EIF4G3 (eukaryotic translation initiation factor 4 gamma 3)
- STAT1 (signal transducer and activator of transcription 1)
- PGK1 (phosphoglycerate kinase 1)
- ENO1 (enolase 1)
- PPFIBP1 (PPFIB scaffold protein 1)
- TANC2 (tetratricopeptide repeat, ankyrin repeat and coiled-coil containing 2)
- BIRC3 (baculoviral IAP repeat containing 3)
- TNS3 (tensin 3)
- TRIP12 (thyroid hormone receptor interactor 12)
- CKAP5 (cytoskeleton associated protein 5)
- HNRNPU (heterogeneous nuclear ribonucleoprotein U)
- GOLGB1 (golgin B1)
- APP (amyloid beta precursor protein)
- IGF2BP2 (insulin like growth factor 2 mRNA binding protein 2)
- CTBP2 (C-terminal binding protein 2)
- EIF2AK2 (eukaryotic translation initiation factor 2 alpha kinase 2)
- VPS13B (vacuolar protein sorting 13 homolog B)
- ATXN1 (ataxin 1)
- RNF220 (ring finger protein 220)
- ZNF292 (zinc finger protein 292)
- UBR5 (ubiquitin protein ligase E3 component n-recognin 5)
- CDC42BPA (CDC42 binding protein kinase alpha)
- SAMD4A (sterile alpha motif domain containing 4A)
- IGF1R (insulin like growth factor 1 receptor)
- MYO10 (myosin X)
- EEPD1 (endonuclease/exonuclease/phosphatase family domain containing 1)
- GPHN (gephyrin)
- ACAP2 (ArfGAP with coiled-coil, ankyrin repeat and PH domains 2)
- HMGA2 (high mobility group AT-hook 2)
- TBC1D8 (TBC1 domain family member 8)
- USP34 (ubiquitin specific peptidase 34)
- FAT1 (FAT atypical cadherin 1)

Decreased expression (100):
- RPS16 (ribosomal protein S16)
- GAPDH (glyceraldehyde-3-phosphate dehydrogenase)
- VCL (vinculin)
- EGR1 (early growth response 1)
- TMSB10 (thymosin beta 10)
- ZFP36 (ZFP36 zinc finger CCCH-type)
- RPL35A (ribosomal protein L35a)
- VIM (vimentin)
- S100A6 (S100 calcium binding protein A6)
- RPLP2 (ribosomal protein lateral stalk subunit P2)
- PTMA (prothymosin alpha)
- PHLDA1 (pleckstrin homology like domain family A member 1)
- RPLP1 (ribosomal protein lateral stalk subunit P1)
- FTL (ferritin light chain)
- NCEH1 (neutral cholesterol ester hydrolase 1)
- RPL36A (ribosomal protein L36a)
- RTN4 (reticulon 4)
- RPLP0 (ribosomal protein lateral stalk subunit P0)
- RPL23 (ribosomal protein L23)
- EIF1 (eukaryotic translation initiation factor 1)
- TMEM41B (transmembrane protein 41B)
- RPS24 (ribosomal protein S24)
- PLEKHG2 (pleckstrin homology and RhoGEF domain containing G2)
- SEMA4B (semaphorin 4B)
- RPS13 (ribosomal protein S13)
- RPL12 (ribosomal protein L12)
- KLF6 (KLF transcription factor 6)
- RPS12 (ribosomal protein S12)
- RPS5 (ribosomal protein S5)
- LOC102724023 (glutamine amidotransferase class 1 domain containing 3B)
- FHL2 (four and a half LIM domains 2)
- RPL34 (ribosomal protein L34)
- RPL28 (ribosomal protein L28)
- RPS8 (ribosomal protein S8)
- SPRED2 (sprouty related EVH1 domain containing 2)
- RPS19 (ribosomal protein S19)
- RPL26 (ribosomal protein L26)
- RPS25 (ribosomal protein S25)
- RPS3 (ribosomal protein S3)
- LOC112694756 (uncharaterized LOC112694756)
- SERPINE1 (serpin family E member 1)
- TPT1 (tumor protein, translationally-controlled 1)
- RPL27A (ribosomal protein L27a)
- RPL8 (ribosomal protein L8)
- RPL31 (ribosomal protein L31)
- RPL9 (ribosomal protein L9)
- PABPC1 (poly(A) binding protein cytoplasmic 1)
- ACTG1 (actin gamma 1)
- RPS14 (ribosomal protein S14)
- PFN1 (profilin 1)
- NPC1 (NPC intracellular cholesterol transporter 1)
- RPS23 (ribosomal protein S23)
- H1-0 (H1.0 linker histone)
- UQCRB (ubiquinol-cytochrome c reductase binding protein)
- MAP1B (microtubule associated protein 1B)
- GARS1 (glycyl-tRNA synthetase 1)
- CTSD (cathepsin D)
- RPS21 (ribosomal protein S21)
- HLA-B (major histocompatibility complex, class I, B)
- RPL36 (ribosomal protein L36)
- SMURF2 (SMAD specific E3 ubiquitin protein ligase 2)
- FOSL1 (FOS like 1, AP-1 transcription factor subunit)
- ASTN2 (astrotactin 2)
- RPS27 (ribosomal protein S27)
- UBE2R2 (ubiquitin conjugating enzyme E2 R2)
- RPS4X (ribosomal protein S4 X-linked)
- RPL11 (ribosomal protein L11)
- S100A10 (S100 calcium binding protein A10)
- RPS6 (ribosomal protein S6)
- EIF3K (eukaryotic translation initiation factor 3 subunit K)
- CCN2 (cellular communication network factor 2)
- RPL39 (ribosomal protein L39)
- RAP1B (RAP1B, member of RAS oncogene family)
- RPS20 (ribosomal protein S20)
- RPL30 (ribosomal protein L30)
- GCNT2 (glucosaminyl (N-acetyl) transferase 2 (I blood group))
- WASF2 (WASP family member 2)
- ARHGAP29 (Rho GTPase activating protein 29)
- RPL32 (ribosomal protein L32)
- ATP5F1B (ATP synthase F1 subunit beta)
- RACK1 (receptor for activated C kinase 1)
- BMP6 (bone morphogenetic protein 6)
- UQCRQ (ubiquinol-cytochrome c reductase complex III subunit VII)
- SLC25A5 (solute carrier family 25 member 5)
- NABP1 (nucleic acid binding protein 1)
- DDIT3 (DNA damage inducible transcript 3)
- NME2 (NME/NM23 nucleoside diphosphate kinase 2)
- LIMA1 (LIM domain and actin binding 1)
- POLR2L (RNA polymerase II, I and III subunit L)
- RPL38 (ribosomal protein L38)
- SLC7A11 (solute carrier family 7 member 11)
- CIB1 (calcium and integrin binding 1)
- RPL35 (ribosomal protein L35)
- SERF2 (small EDRK-rich factor 2)
- RPS28 (ribosomal protein S28)
- MCL1 (MCL1 apoptosis regulator, BCL2 family member)
- ARPC2 (actin related protein 2/3 complex subunit 2)
- BLZF1 (basic leucine zipper nuclear factor 1)
- S100A9 (S100 calcium binding protein A9)
- GART (phosphoribosylglycinamide formyltransferase, phosphoribosylglycinamide synthetase, phosphoribosylaminoimidazole synthetase)

Set: Mitoxantrone (dihydrochloride)_PANC-1
Mitoxantrone (dihydrochloride) perturbation in PANC-1 cell line (Tahoe Therapeutics)
